# CAPN15

Organism: Homo sapiens
Source: CM4AI KOLF21J CRISPRi Gene Perturbation Atlas, Harmonizome

Up-regulated genes (236):
SERPINA11, FAM199X, CXorf58, CNTNAP4, WASF2, POLR2G, RAB44, TMPRSS15, PF4V1, NBDY, MUC13, TNNI3, MMP10, PCDHGC3, STRC, SAMD7, VTN, ADPRM, CCL5, KIR2DL4, AMBN, CSRP3, TMPRSS6, TSPO, MOBP,
EVPL, SIAH1, APOA5, CYBB, PERP, PAX3, SEPTIN12, DNAAF1, TAT, SSTR3, GABRA1, PNMA6E, GDF7, SLC9A8, SHISA3, SPACA5, CD28, THRSP, MS4A15, CRTAM, FGL2, H3-5, PNN, DHH, IPMK,
MOGAT1, CFAP410, PSTK, CLTB, WFDC8, PROP1, DRD4, DYRK2, SRL, MAB21L2, OCM, FAM167A, RAB30, TRADD, PCDHGC5, APBB1IP, TEX29, RPSA, FZD1, OR2B6, IMPG2, MAGEB1, GPR85, IL17B, ASIC3,
SPDYE11, CCDC13, HMGN1, GDPD2, ZBBX, ACE2, IL10RA, SETD4, CLDN6, DPYSL5, TDRD6, SIGLEC9, FRG1, GLRA3, NPIPB8, PLN, SLC38A3, EDDM3B, CES4A, CIMIP2C, RPL9, KCNT1, RNF208, KCNA2, UPP1,
P2RX6, PIGZ, MS4A4E, ADAM33, TPM4, CGREF1, ZNF556, ST8SIA4, MAGEA2, OTOP2, TMEM88, KLHL41, HS3ST6, TBC1D28, COMMD8, SNAI2, MCHR1, LGALS14, TCIM, TFF1, TP53BP2, CATSPER1, LOC124902436, MAP3K2, OR51I2,
STIM1, MAS1, TAL2, CBLN1, SLC16A11, GLIS2, OGDH, ANXA2R, ACP4, CCDC92, PGA5, RNF39, MYO1G, HSD11B1, PSMA8, ALDOB, PLD4, CCDC81, NPNT, TEX101, KRT14, SFTA2, OXGR1, REP15, PTGS2,
DRC5, CHTF8, FAM177B, CCL22, ASCL3, ITPRID1, DMRT2, KLC2, UMODL1, KLF1, GNAT3, GALNT5, UBXN6, GRM6, USH1G, GPR12, UBE2B, COPS3, PNLIPRP2, RGS4, ZBTB43, FITM1, NTRK2, APLNR, GLMP,
SART1, IL1R1, LOC122455340, PATE2, C2orf78, OVOL3, NPEPPS, NTRK1, SERTM2, SELPLG, MICALL1, AP1S2, ASB17, HRH4, KNSTRN, SMU1, CLDN24, DVL2, LHX6, SHISA8, LRRC74B, PSG6, RSPH10B, TRPM8, HSPE1,
LBX2, SCIN, POLR2J2, DRG1, DUSP4, DCDC2, TEKT2, TFAP4, POTEF, OPRK1, ABCA10, HPR, PEAR1, HSD17B13, FMO2, KIF12, PUSL1, LY96, PRSS57, UPK1B, SLC25A34, ABCG8, TMEM266, SHC4, INSIG2,
FAM153A, ALDH3A1, SLC11A1, SH2D3C, EGR3, OR52P1, LRRC3C, NOX1, ENPP3, NLRP3, SCUBE1
